Pravastatin (sodium)_NCI-H2122
Homo sapiens, Harmonizome dataset Tahoe Therapeutics Tahoe 100M Perturbation Atlas

Pravastatin (sodium) perturbation in NCI-H2122 cell line (Tahoe Therapeutics)

Set type: drug perturbation
Association: gene-drug perturbation associations by differential expression of gene following drug perturbation
Measurement: gene expression by RNA-seq

Increased expression (100):
- HSP90B1 (heat shock protein 90 beta family member 1)
- NDRG1 (N-myc downstream regulated 1)
- EGFR (epidermal growth factor receptor)
- ERO1A (endoplasmic reticulum oxidoreductase 1 alpha)
- CD44 (CD44 molecule (IN blood group))
- ZNF292 (zinc finger protein 292)
- RBPJ (recombination signal binding protein for immunoglobulin kappa J region)
- VIM (vimentin)
- P4HA1 (prolyl 4-hydroxylase subunit alpha 1)
- ERRFI1 (ERBB receptor feedback inhibitor 1)
- TRIO (trio Rho guanine nucleotide exchange factor)
- IGF2BP2 (insulin like growth factor 2 mRNA binding protein 2)
- TANC2 (tetratricopeptide repeat, ankyrin repeat and coiled-coil containing 2)
- CALR (calreticulin)
- CXCL8 (C-X-C motif chemokine ligand 8)
- FAM13A (family with sequence similarity 13 member A)
- PABPC1 (poly(A) binding protein cytoplasmic 1)
- GARS1 (glycyl-tRNA synthetase 1)
- UACA (uveal autoantigen with coiled-coil domains and ankyrin repeats)
- AKAP12 (A-kinase anchoring protein 12)
- EHBP1 (EH domain binding protein 1)
- STK17A (serine/threonine kinase 17a)
- GBE1 (1,4-alpha-glucan branching enzyme 1)
- ATXN1 (ataxin 1)
- P4HB (prolyl 4-hydroxylase subunit beta)
- PGK1 (phosphoglycerate kinase 1)
- NUP58 (nucleoporin 58)
- PAN3 (poly(A) specific ribonuclease subunit PAN3)
- KANSL1 (KAT8 regulatory NSL complex subunit 1)
- FNDC3B (fibronectin type III domain containing 3B)
- ADAM9 (ADAM metallopeptidase domain 9)
- LDHA (lactate dehydrogenase A)
- PCNX1 (pecanex 1)
- PHIP (PHIP subunit of CUL4-Ring ligase complex)
- KTN1 (kinectin 1)
- MT2A (metallothionein 2A)
- DTNA (dystrobrevin alpha)
- AKT3 (AKT serine/threonine kinase 3)
- NBAS (NBAS subunit of NRZ tethering complex)
- MXI1 (MAX interactor 1, dimerization protein)
- TUT4 (terminal uridylyl transferase 4)
- HIF1A (hypoxia inducible factor 1 subunit alpha)
- MKLN1 (muskelin 1)
- ITGB1 (integrin subunit beta 1)
- FMNL2 (formin like 2)
- CSDE1 (cold shock domain containing E1)
- BTG1 (BTG anti-proliferation factor 1)
- SERBP1 (SERPINE1 mRNA binding protein 1)
- EIF3A (eukaryotic translation initiation factor 3 subunit A)
- ZNF654 (zinc finger protein 654)
- KCNMA1 (potassium calcium-activated channel subfamily M alpha 1)
- PPFIA1 (PPFI scaffold protein A1)
- THSD4 (thrombospondin type 1 domain containing 4)
- PTPRJ (protein tyrosine phosphatase receptor type J)
- ROCK2 (Rho associated coiled-coil containing protein kinase 2)
- QKI (QKI, KH domain containing RNA binding)
- FLNB (filamin B)
- HP1BP3 (heterochromatin protein 1 binding protein 3)
- USP37 (ubiquitin specific peptidase 37)
- RB1CC1 (RB1 inducible coiled-coil 1)
- TXNRD1 (thioredoxin reductase 1)
- ANXA2 (annexin A2)
- KYNU (kynureninase)
- GNPDA1 (glucosamine-6-phosphate deaminase 1)
- BTAF1 (B-TFIID TATA-box binding protein associated factor 1)
- PDIA6 (protein disulfide isomerase family A member 6)
- SREK1 (splicing regulatory glutamic acid and lysine rich protein 1)
- HNRNPU (heterogeneous nuclear ribonucleoprotein U)
- PTMA (prothymosin alpha)
- NAMPT (nicotinamide phosphoribosyltransferase)
- NOP58 (NOP58 ribonucleoprotein)
- STRN (striatin)
- LCOR (ligand dependent nuclear receptor corepressor)
- RAI1 (retinoic acid induced 1)
- MACF1 (microtubule actin crosslinking factor 1)
- APP (amyloid beta precursor protein)
- ANKRD11 (ankyrin repeat domain 11)
- HSP90AB1 (heat shock protein 90 alpha family class B member 1)
- PRKCE (protein kinase C epsilon)
- CDC73 (cell division cycle 73)
- TAF15 (TATA-box binding protein associated factor 15)
- RPS6 (ribosomal protein S6)
- TOP2A (DNA topoisomerase II alpha)
- NPAS2 (neuronal PAS domain protein 2)
- YBX3 (Y-box binding protein 3)
- YTHDC1 (YTH N6-methyladenosine RNA binding protein C1)
- UBE2K (ubiquitin conjugating enzyme E2 K)
- ZMYM2 (zinc finger MYM-type containing 2)
- BMPR2 (bone morphogenetic protein receptor type 2)
- JMJD1C (jumonji domain containing 1C)
- PDPK1 (3-phosphoinositide dependent protein kinase 1)
- RAPGEF6 (Rap guanine nucleotide exchange factor 6)
- SEC23A (SEC23 homolog A, COPII component)
- CALD1 (caldesmon 1)
- TPD52 (tumor protein D52)
- WAC (WW domain containing adaptor with coiled-coil)
- KIAA1958 (KIAA1958)
- YBX1 (Y-box binding protein 1)
- EPB41L2 (erythrocyte membrane protein band 4.1 like 2)
- NUCKS1 (nuclear casein kinase and cyclin dependent kinase substrate 1)

Decreased expression (100):
IFIT2 FTL INTS6 STAU1 MDM2 PRKCA MAML2 ATOSA PITPNC1 SEMA3C CEACAM5 MYO1E SRPK2 RORA ERN1 RPL35A PDE4D SAMD4A ZSWIM6 IFIT3 MGAT5 CEACAM6 EPS8 LMO7 WARS1
MAST4 ARIH1 IGFBP3 S100A10 LAMB3 LAMC2 YWHAZ SLC38A1 TRA2A KDM6A FAM107B ACSL3 FBXO11 DSCAM YWHAB TAOK3 GRAMD1B MUC16 NALF1 ARF1 SHB PTPRM RBM47 CYTH1 MAN2A1
CERS6 ITGB4 TM9SF2 IFRD1 MBD4 RBFOX2 FRMD5 ZBTB20 CD2AP ZNF217 TM4SF1 YWHAE WSB1 FNBP4 UFM1 SGIP1 SVIL AFF1 NR3C1 SLC24A3 TRPC4AP ANK3 SLC12A6 RNF19A ELF3
NABP1 PIBF1 BAIAP2L1 TBCA SAMD9 HNRNPC ERBB2 COL11A1 AGFG1 RNF149 CBFA2T2 MYL12B ZMYND8 NAALADL2 FTH1 CTNNB1 MBNL1 CAPN2 LRBA SMCHD1 CYP3A5 VMP1 PLAUR MXD1 PERP
